Perturbed factor: Gata1 (DataSet_11_046)
Species: Mus musculus
Database: KnockTF
Method: differential expression after knockdown or knockout of a transcription factor or cofactor; direction is not given

Most changed genes, in the source's order (500):
Cldn4, Clec4a3, Vmn1r12, Cd27, Lyg1, Scnn1g, Pcdha8, Cyp26b1, Vmn1r179, Tyr, Ces3a, Parvb, 4930512B01Rik, Fam50b, Pigp, Cd8a, Hcn4, Gpr63, Adcy10, Rnase4, Dennd2a, C730002L08Rik, Or10ag59, Dsg4, Vsig4,
Ca10, Ccr9, Myom3, Bcl11b, Zc3h12b, Clec4f, Nefm, Or5g27, Or12d12, Fn3krp, Trem3, Or8c15, Klhl29, Zfp420, Gata1, Cldn11, Insrr, Shroom2, Lzts1, Pkd1l2, Klk1b5, Tpsab1, Kcnh6, Lrrc30, Vmn1r53,
Actl9, Kcns1, F420014N23Rik, Or4c12, Il1a, Pfn4, Obscn, Tatdn1, Akap12, Serpina1e, Cartpt, Ermap, Itga11, Asb5, Sox1, Kcnn2, Or6a2, Or2ak4, Gm4371, Or52s6, Fgf2, Aspdh, Cdc42ep5, Chrna7, Gm2030,
Trp73, Rimkla, Cfh, Or52a33, Or13a26, Vmn2r59, BC039771, Or2y3, Gm10220, Npffr1, Ipcef1, Six3, Or51k1, Or4a39, Ccdc116, 4930579K19Rik, Apon, Ica1, Or5t15, Gsg1l, Lhfp, Zfp57, Mxi1, Gtsf1l, B3gat2,
Tspan6, Adamts14, Zfp174, Kcnj12, Kcnip3, Sdc4, Rhox2c, Kdr, Eda2r, Cth, Appl2, Brca1, Sec31b, Ripk4, Gm5820, Cacna1d, Or1j18, Klk1b11, Ssxb6, Notch3, Tmc2, Pappa, Myo7b, Klhl23, Epha3,
Tmprss11d, Or4k51, Cyp4b1, Zbtb17, Il1r2, Prap1, Ctxn3, Fgd5, Pld5, Ogdhl, Cldn17, Nup93, Ccr10, Or56b1, Or5p64, Art5, Wt1, Cfd, Lax1, Trim29, Ndst4, Rgs13, Tsfm, Tdrd12, Cmbl,
Gjb3, Retnlg, 2810459M11Rik, Trpa1, Fpr2, Cyp4f40, Slc10a5, Usp26, Mug1, Rragd, Or8c20, Rnd1, Ifi27l2b, Add2, Gm833, Gm4925, Synpo, Skor1, Tmem178, Cited1, 1810053B23Rik, Or51k2, Plekhh1, Defb6, Calhm1,
Speer5-ps1, Adamts3, Cntn3, Etv1, Degs2, 4933408J17Rik, Zfp516, Akap5, Or12k5, Chrnb1, Klk5, Aqp11, Flt4, Stom, Spon1, Gldn, Or2o1, Krtap11-1, Or2n1b, Parva, Bnipl, B130034C11Rik, Krt85, Scara5, Gnao1,
Bach2, Zscan29, Slc27a2, Or5p79, Wdr17, Pramel7, Ngb, Ttc21a, Bmper, Adam7, Psg26, Sel1l3, Etv2, Slc36a2, Krtap4-25, 2410137M14Rik, Or1e34, Gm10375, Slc2a10, Slc5a11, 1700013G24Rik, Clec1b, Or4c117, Zfp385b, Or51ac3,
Glra1, Chgb, Txlnb, Ift56, Map3k9, Rarres1, Gm5797, Cyb5rl, Zfp157, Chn1, Or2a20, Gpr119, Serpina3m, Ugt2b38, Lonrf2, Or13c7c, Gbp6, Farp1, Acot1, Rundc3a, Lce1b, Otop2, Tmem65, Emid1, Vipr2,
Mx2, Triml2, Or2y13, Or12d2, Vmn1r80, Fam163b, Foxn4, Olfm1, Vmn2r60, Smtn, Cask, Serpinb9e, Dram1, B3gnt7, Sorcs2, Chdh, Eml5, Or1e26, Cdkl1, Pskh1, Emx1, Bcl2l14, Or52h7, Zbtb32, Ttll7,
4933402J07Rik, Mef2c, Ms4a5, Irx3, Frem3, Or4b1, Abt1, Slc5a9, Il22ra2, Frzb, Vmn2r75, Ush1c, Rgs16, Morc2b, Ucn2, Plekhg4, Prr18, Rin1, Mcc, Plscr1l1, Pabpn1l, Gm17019, Prss2, Tnmd, Defb20,
Try4, Ptprd, Zswim2, Slc1a6, Gstm3, 4933406C10Rik, Deptor, D17H6S53E, Gria4, Or8k1, Ube2v2, Fmnl3, Jph3, H2-M10.2, Apbb2, Gja5, Abat, Angpt4, Agxt2, Acbd7, Cd55, Cpe, Slc35d3, Fam236f, AI507597,
Abca1, Tub, Espn, Elmo3, Spink6, Thsd4, Cmah, Ttll11, Bmp3, Tas2r135, Or5af1, Htr6, Rab13, Tspan9, Kap, Mcf2l, Enpp7, Slc2a4, Speer4a1, Mns1, Meg3, Oc90, Ccdc142, Cd2, Resp18,
Cybrd1, Or1s2, Smtnl2, Mmp28, Zfp60, Upk2, Dsc2, Klhl3, Ak4, Kctd15, Nap1l3, Parm1, Nrp1, Ltk, Pxt1, Ptafr, Or55b10, Mcoln2, Btn1a1, Fxyd7, Fgf13, Vmo1, 4930413G21Rik, Bcl2l11, Actl7a,
1700041C23Rik, Evc, Ggt6, Lipf, Morc4, Apc, Ahr, Rgs7bp, Ablim1, Gm5544, Trim60, Pnlip, Klrg1, Olah, Dennd5b, Zfp114, Cgnl1, Ccnyl1, Mtmr7, Notch1, Prl3a1, Srl, Fkbp14, Tekt5, Orc1,
Or12e13, Ctps2, Folr1, Camk2d, Olfm4, Irf4, Crybb1, Cd276, Ccr4, Pla2g3, Cttnbp2nl, Dnaaf19, Kcna10, Hrh2, Slamf7, Rnft1, Raph1, Gbp9, Or5k17, Usp13, Vmn1r148, Psg17, Spata1, Gypa, St3gal1,
Htr2a, Ms4a18, Vmn2r65, Ppp1r3e, Or4b1c, Cd52, Epha7, Myt1l, Gad1, Tmsb15b2, 5430427M07Rik, Col6a5, Cdh1, Defb18, Calca, Kif9, Maf, Macrod2, Tff2, Smcp, Gsta4, 2310057J18Rik, 4930449I24Rik, Galr2, Prss8,
Gdf1, Kcnj3, Timd4, Bbs2, Aldh3b1, Kctd7, Apol10b, Gpx3, Tmsb15b1, Csmd1, Plekha8, Trim38, Foxe3, Speer4b, Or1j16, Or2aj5, Nacad, Or8k39, Dsg2, Ugt2b37, Ddc, BC061237, Rnf17, Cryba2, Rasal2,
Ccdc42, Klf11, Hoxa6, Fga, S1pr3, Cripto, Dll4, Alms1, Hoxa13, Padi3, Zic4, Itln1, Hoxd11, Spam1, Or10c1, Ajap1, Plcd3, Or4p23, R3hdml, Rab9b, Myh8, Pax6os1, Asb11, Or5p56, Mageh1
